# Haloperidol-21 mg/kg in Corn Oil-Rat-Heart-3d

Organism: Rattus norvegicus
Source: Enrichr library DrugMatrix
Set type: genes differentially expressed in rat or human cells and tissues after a compound
Resource: https://ntp.niehs.nih.gov/drugmatrix/

Up-regulated or higher (299):
Abra, Acadl, Acadvl, Acta1, Actn2, Adam15, Adamts1, Adprhl1, Akr1a1, Akr1c14, Alkbh3, Alpk3, Anapc5, Anxa5, Ap2m1, Apoa2, Arf4, Arhgap21, Arhgef18, Arid2, Arl2bp, Arl6ip5, Armc5, Atf3, Atp1b1,
Atp5mc2, Atp5mc3, Atp5pb, Atp5po, Atp6ap2, Atp6v1c1, Atpaf2, Babam1, Babam2, Bex3, Bloc1s2, Bri3, Btbd1, Btg2, C10h17orf58, C13h1orf115, C1h19orf81, C1qbp, Calm2, Canx, Carhsp1, Cav1, Cavin2, Cavin3, Ccdc17,
Ccn2, Cd36, Cd63, Cdip1, Cdkn1a, Cdo1, Cebpd, Cep85, Ciapin1, Cisd3, Clu, Cnn1, Coa5, Cog2, Col4a1, Col4a5, Col6a3, Coq7, Cox10, Cox14, Cox19, Cox6a2, Cplx2, Cr1l, Csrp1,
Cuta, Cxcl12, Dab2ip, Dcn, Ddc, Depp1, Dnajc15, Dsp, Dus1l, Dusp5, Dync1li2, Dynll1, Ece1, Echs1, Egr1, Ehd4, Eln, Enc1, Enpep, Epcam, Eps8, Ergic1, Fhl1, Fkbp1a, Flna,
Fos, Gem, Gja1, Gnb1, Gpc1, Hbp1, Hbs1l, Herpud1, Higd2a, Hltf, Hopx, Hspb6, Hspb7, Htra3, Id1, Id3, Idh3g, Ier2, Iftap, Inha, Ip6k1, Irf7, Itm2c, Itpa, Ivns1abp,
Jun, Junb, Kat2b, Kdelr1, Kgd4, Klc1, Klc4, Klf4, Klf6, Klf9, Klhdc3, Kmt5a, Ldha, Lgals3bp, LOC100125365, LOC685548, LOC690109, Lrg1, Lzts2, Mdh2, Med6, Mfap5, Mgp, Mims1, Mlip,
Mmp14, Mrpl16, Mrpl17, Mrps24, Myh11, Mylk3, Nap1l4, Ndel1, Ndufb11, Ndufs7, Nedd4, Nek7, Nfib, Nr0b2, Oas1k, Ola1, Olig1, Osbp, Pbx2, Pcolce, Pde4dip, Pdgfrl, Pdk4, Pdlim3, Pecam1,
Penk, Per1, Pex1, Pfdn1, Pgam1, Phb2, Phlda1, Phlda3, Pi16, Pitpnb, Pkp2, Plat, Plekhf1, Plk2, Pln, Pnrc1, Ppargc1a, Ppig, Ppp1cc, Ppp1r3c, Ppp2cb, Prdx2, Prelid1, Prx, Psma5,
Psmd11, Psme1, Psme4, Psmg1, Ptgr1, Pyroxd2, Rab11a, Rab11fip5, Rab29, Rack1, Rad23b, Ramp2, Rarres2, Rbms2, Rbpms, Rd3l, Reep6, RGD1561181, Rgs2, Rgs5, Rhoa, Rin2, Rmi1, Rnase4, Rnf10,
Rpl10, Rpl10a, Rpl12, Rpl29, Rpl32, Rpl39, Rps10, Rps11, Rps15, Rps20, Rps3a, Rps8, Rrad, Rraga, S100a16, S100a4, Selenop, Serpina10, Serping1, Sh3bgr, Sik1, Slc25a20, Slc25a3, Slc38a2, Slc4a3,
Sod1, Son, Sparc, Sparcl1, Speg, Stk38, Stmn1, Stx7, Sub1, Sulf2, Sumo3, Swi5, Taf11, Tagln, Tagln2, Tceal9, Tgm2, Thada, Timm17a, Timm23, Tle5, Tmed10, Tmed7, Tmed9, Tmem126a,
Tmem50a, Tmlhe, Tnip1, Tnni3, Tns1, Tpm2, Tppp3, Tprg1l, Trappc2l, Trim63, Trim72, Txnip, Ube2b, Uqcc1, Uqcc2, Urod, Use1, Usp18, Vegfb, Vim, Vps25, Yju2b, Zfp36, Zfp36l1

Down-regulated or lower (301):
Abcc1, Abi1, Acadm, Acads, Acat1, Acot13, Adora3, Afg3l2, Agl, Auh, Agrn, Ahdc1, Ak3, Akap17a, Akr1b1, Akt1, Akt2, Alas1, Alas2, Ankrd10, Apln, Araf, Atp5f1a, Atp5f1c, Atp5mc1,
Atp5mf, Bag3, Banf1, Bcar3, Bckdhb, Bmpr2, Bms1, Brd2, Cacna2d1, Cacybp, Camk2g, Capn10, Capn15, Card19, Casq2, Cavin1, Ccdc47, Ccl2, Ccng1, Ccnt2, Cd47, Cdc42, Chchd3, Chd4, Chst10,
Ckm, Clk2, Cog3, Col6a1, Comt, Cops6, Coq10a, Coq9, Cox18, Cox5a, Cox7a2l, Cox7b, Cox8b, Cpd, Cpne3, Cpt1b, Crat, Cs, Csde1, Cxxc5, Cycs, Ddx6, Decr1, Dhrs11, Dhrs7c,
Dmac2, Dnaaf9, Dnttip2, Doc2g, Dph3, Dram2, Dyrk2, Epb41l4a, Esam, Esd, Fabp4, Fahd2a, Fam162a, Fblim1, Fmc1, Fth1, Furin, Fyttd1, G0s2, Galnt2, Gbe1, Gda, Glod5, Glrx3, Golga4,
Got2, Gpat4, Grpel1, Guk1, Habp4, Hadh, Hadhb, Hand1, Hectd1, Hhatl, Hibadh, Hmga2, Hnrnpk, Hrc, Hrg, Hspa8, Hspb8, Hspe1, Igfbp3, Igfbp5, Il6st, Immt, Inhbe, Inpp4b, Inpp5a,
Isg20l1, Jam2, Jup, Kank1, Kcna2, Kcnt1, Kti12, Lamb1, Ldb3, Ldhal1, Ldhb, Lix1l, Lman1, Luc7l2, Lyz2, Macrod1, Man1c1, Map3k12, Mdfic, Med1, Mef2a, Mfn2, Mgat3, Mmp2, Mpc1,
Mpp1, Mrfap1, Mrpl10, Mrpl30, Mrpl53, Mrps14, Mrps35, Mrps5, Mtch2, Mtus1, Mxd4, Myadm, Mybpc3, Myl3, Napa, Ndrg4, Ndufa3, Ndufb5, Ndufb8, Ndufs2, Nexn, Nlgn2, Nme2, Nnt, Nop53,
Nptxr, Nrbp2, Nrep, Nucks1, Nudt3, Nudt4, Oxr1, P4hb, Pabir1, Pacsin3, Palm2akap2, Park7, Pcbp1, Pcca, Pccb, Pcmtd2, Pcsk7, Pdgfa, Pecr, Pgk1, Phldb1, Phpt1, Pklr, Plpp3, PMF31,
Pnpla2, Poglut3, Pold4, Pole4, Popdc2, Ppa1, Ppfibp1, Ppif, Ppp1cb, Pqbp1, Prkar2a, Prkd2, Prkdc, Prmt9, Prph, Psmb3, Psmb7, Psmc1, Ptgr2, Ptpn11, Pts, Qki, Rabl6, Raly, Ran,
Rbbp7, Rcan2, Reck, Rere, Rnf138, Rnf7, Rpl13a, Rpl6, Rps6, Rrp7a, RT1-Da, Rufy1, Rxrg, Samm50, Schip1, Scn1b, Scn4a, Sdcbp, Sdhd, Selenbp1, Selenof, Sert1, Sertad2, Sgcb, Sh2b1,
Slain2, Slc25a30, Slc25a4, Slc39a8, Smad5, Sorbs1, Spink8, Src, Stard7, Stat3, Stip1, Tacr1, Taf9b, Tbca, Tfrc, Thap3, Tie1, Timm10, Timm8a1, Tmcc2, Tmed2, Tmem14c, Tmem256, Tmem38a, Tmem41a,
Tmem50b, Tmem82, Tnfsf12, Tpm1, Tpt1, Tsc22d4, Tubb4b, Txn1, U2surp-ps1, Ubxn6, Uqcrc2, Uqcrh, Usf2, Usp2, Vcf1, Vdac2, Vdac3, Vegfa, Vps51, Wbp2, Wdr13, Wdr83os, Wsb2, Xpo1, Ybx1,
Zbtb7a
